Organism: Rattus norvegicus
Source: Enrichr library Drug Perturbations from GEO
Set type: genes differentially expressed after treatment with a drug or compound
Resource: http://www.ncbi.nlm.nih.gov/geo/

Up-regulated or higher (279):
Cttnbp2, Mt2, Lrp12, Rp1, Cenpu, Rnmt, Zfp455, Hps6, Bri3bp, Osgin2, Pinlyp, Ppip5k1, Wdr75, Pvr, Simc1, Klf6, Slc7a6, Ro60, Dnaaf1, Pprc1, Aldh1a1, Med21, Hacd1, Rhoh, Mdm2,
Macir, Pla2g1b, Ca2, Napb, Alkbh3, Otud4, Tex10, Cyp3a9, Gzf1, Hmox1, Popdc2, Donson, Clic1, S100a6, Ahnak, Clip2, Gdf15, Rfc2, Taf5, Rpl37l2, Tgfbrap1, Nfkbia, Zfp868, Bach1, Yae1,
Abcc2, Cited1, LOC100361467, Rasl11b, Arpp19, Gli4, Pde8b, Nudt19, Ice2, Gsta5, Clcn5, Pold1, Sdad1, Impact, Osgin1, Nkrf, Naa16, Etfbkmt, Ush1c, Taf1b, Ly6i, Lyst, Rbm14, Calr3, Inip,
Rnps1, Zfp354a, Taf4b, Ap1s3, Snx7, L3mbtl2, Foxq1, Fxyd5, Kctd15, Thnsl1, Zfand2a, Fosl2, Cst6, Arrdc2, Bud13, Cdt1, Zcchc10, Tubb2a, Zfp330, Fgd1, Entpd5, Coil, Akap8, Tdrd12, Jun,
Zfp64, Ptpn3, Ddx20, Lhx2, Fcgr2al1, Plk2, Apoa1, Ece2, Acvr2a, Alx1, Jag1, Atl2, Pdp1, Adgrb3, Smg8, Akr1b15, Samd4a, Phf5a, Nat8b, Brf2, Acyp2, Pard6b, Pus3, Ythdf3, Fbxo30,
LOC679612, Klf1, Nqo1, Dynlt3, Cfh, Arfrp1, Trpv1, Slc17a1, Rint1, Slc30a1, Cutc, Hspa1a, Plscr2, Cdr2, Fam133b, Lgals3, Nifk, Ces1c, Sco1, LOC100363863, Rnd1, Ampd3, Smyd5, E2f5, Pcsk1n,
Atf3, Klf5, Maff, Cntf, Ms4a8, Rps13, Areg, Tbce, Mapk6, Tyms, Zfp27, Iqub, Fzd8, Ntmt1, Emp1, Shpk, Opn3, Sowahc, Gde1, Anxa2, Btg3, Cnot6, Usp10, Dhx16, Ddx56,
Clp1, Mex3b, Abca5, Utp20, Ccng1, Ugt2b7, Zdhhc13, Bod1, Clspn, Slc17a3, Obi1, Hspa1b, Cenpm, Cgref1, Atg14, LOC100362543, Slc20a1, Zbtb41, Cyp1a2, Mettl22, Gda, Agxt2, Ctse, Mss51, Prkar2b,
Gnl3, Cnn1, Mthfd2l, Traip, Gsta3, Eif4a2, Pir, Ces1f, Abcb1b, Ankrd49, Polr3e, Zdhhc7, Ccnl1, Kitlg, Oser1, Tmem177, Dedd2, Htatip2, Riok3, LOC494529, Sncg, Trmt61a, Atp23, Dram1, Bard1,
Lnpk, Ung, Rnf138, Prph2, Cryl1, Sult6b2, Lin7c, Ly96, Zfta, Isg20, Niban2, Klf10, Pfkp, Nufip1, Slc4a7, Skp2, Eif2b4, LOC690768, Cnbp, P2ry2, Ccp110, DDIT4L2, Hebp1, Slc48a1, H4c1,
Akr7a3, Clcf1, Hpdl, Cpe, Prmt9, Ephx1, Zfp418, Pcmt1, Riok2, S100b, Rcc1l, Mcm2, Nap1l2, Mt1a, Pank4, Mtpap, Txnrd1, Tmem138, Chaf1b, Nabp1, Acot4, Tbl3, Slc7a11, Sult1c2, Taldo1,
Abhd5, Phlda3, Ugdh, Tacc2

Down-regulated or lower (321):
Crp, Eno2, Sema4g, Ghr, LOC688261, Npepl1, Kif12, Exoc4, Raver1, Arf5, Hcfc1r1, Cbs, Zfp385a, Il9r, Aldh7a1, C9, Itih1, Cdkn3, Dusp6, Col8a1, Adhfe1, Dpyd, Sgk2, Wdtc1, Jmjd8,
Gchfr, Fetub, Dbi, H2ac25, Mk1, Plbd2, Cyp2d2, Zhx2, Wbp2, Mbl2, Scd, Nfix, Srebf1, Hao1, Ctnnd1, Ptms, Irf2bp1, Pxmp2, Plcb1, Nfia, Aldh1l2, Vegfb, Lama2, Rwdd2a, Knstrn,
Rbl2, Onecut1, Pah, Krcc1, Igfbpl1, Rabgap1l, Adrm1, Serpina1, Atp6v0a1, Igfbp4, Iqgap3, Tcf7l2, Mia3, Ube2c, Pck2, Kiaa1671, Ugcg, Atp11b, Chac1, Atn1, RGD1565184, Tat, Smoc1, Ackr4, LOC100910396,
Serpinf2, Hist3h2ba, Sik1, Pzp2, Stx2, Pank1, Ogfrl1, Dennd1a, Abcg8, Lrp5, Bbs9, Sack1d, Shank2, Lamtor1, Slc2a2, Gstz1, Ndufa6, Tmem63b, Zfp580, Snd1, Phlda1, Vasn, Pik3c2g, Cyp2c6, Myh9,
LOC100912727, Nphp4, Zbtb14, Cldn2, RGD1306474, Dlg2, Mertk, Rgn, Meis2, Fabp1, Tm4sf20, Pbx3, Aldh4a1, Igsf11, Zbtb20, Plg, Gca, Neu3, Maz, Mef2d, Agl, Vbp1, Kng2, Slc22a28, Fbp1,
Gnaq, Slc7a7, Gulo, Znf846, Abcg5, Tmem256, Erf, Lrmda, Parp4, Gstm2, Phyh, Myo1e, Spink4, Tfrc, Smtnl2, Slc4a2, HIST2H2AA3, Azgp1, Tgm2, Vamp2, Nfic, Mylk, F5, Coro6, Ndc80,
Hmgn5b, Utrn, Cyp2f4, Dag1, Slc16a7, Sec61b, Hyou1, Gamt, Serpina6, Dock4, Ahi1, Col3a1, Itga5, Extl1, Slc22a30, Ankrd37, Ganab, Ctf1, Tm6sf2, Lactb, Fggy, Acsm1, Top2a, Oat, Max,
Gnai2, Ebp, Nkg7, Ankrd44, Erg28, C5, Vil1, Selenon, Muc5ac, Ddc, Zfp385b, Aldh1b1, Mpp1, Ccdc17, Wfdc18, Pfkl, Lgals2, Xpnpep2, Uap1l1, Ubn2, Slc25a23, Gys1, Gas2l1, Itih2, Baat,
Cfhr2l1, Xbp1, Ccdc181, Ldlr, Cdhr5, Nat14, Prkaca, Rtn4rl1, Hnf4a, Scaf1, Ptpa, Cpq, Itih4, Dtnb, Dvl3, Pwwp2b, Pigr, Ifi27l2a, Nupr1, Slc25a21, Proser3, Rogdi, Mmp14, Bub1, Tgfbr2,
Vps13b, Eif4g3, Abcd3, Hipk2, Epn1, Aldob, RT1-T24-3, Hnrnpul1, Nedd9, Plpp3, Uox, Pbx1, Hid1, Edem2, Mug1, Cox20, Sirt2, Ncdn, Cideb, Isoc2a, Serpina3n, Mat1a, Dcxr, Cdh2, Cdkn1b,
Extl3, Cldn19, Tmem176b, Pdia4, Apoc1, Eid1, Pon3, Gpm6a, Narf, Il2rb, Cdk2ap2, Hgfac, Egln3, Ostc, Slc22a18, Niban1, Thpol1, Prom1, Atf5, Pde7b, Lap3, C8a, Ift172, Hagh, LOC686380,
Hsd17b13, RGD1559600, Dock1, Zmiz1, Cps1, Cerk, Gpt2, Dusp10, Gucy2f, Sec31a, A1I3, Pik3r1, Rida, Myo10, Tmem176a, Pcdhga9, Calr, Hspa4, Plscr3, Sox15, Hdc, Mgarp, Taf10, Stard13, Cyb5a,
Ptprs, Mical3, Pygl, Gstt3, Cyp2t1, Atxn2l, Nacc1, Lbp, Os9, Mmp19, Amfr, Tbc1d31, Foxp4, G6pc1, Col18a1, Rarg, Eml2, Anxa6, Cfap36, Gna12, Arhgef26

Set: Sodium dichromate 25408 rat GSE31503 sample 3284
Study: GSE31503
